Organism: Homo sapiens
Source: Enrichr library LINCS L1000 Chem Pert
Set type: genes differentially expressed after treatment with a drug or compound
Resource: https://clue.io/

Up-regulated or higher (28):
- ABAT (4-aminobutyrate aminotransferase)
- ANKRA2 (ankyrin repeat family A member 2)
- ANXA2P1 (annexin A2 pseudogene 1)
- APC2 (APC regulator of Wnt signaling pathway 2)
- AQP1 (aquaporin 1 (Colton blood group))
- ARFGAP1 (ARF GTPase activating protein 1)
- BSPRY (B-box and SPRY domain containing)
- CASP1 (caspase 1)
- CEP104 (centrosomal protein 104)
- CLCNKB (chloride voltage-gated channel Kb)
- DICER1 (dicer 1, ribonuclease III)
- DMAC2 (distal membrane arm assembly component 2)
- DNPH1 (2'-deoxynucleoside 5'-phosphate N-hydrolase 1)
- HSP90B1 (heat shock protein 90 beta family member 1)
- HSPH1 (heat shock protein family H (Hsp110) member 1)
- IGFBP1 (insulin like growth factor binding protein 1)
- IGHM (immunoglobulin heavy constant mu)
- ITGA4 (integrin subunit alpha 4)
- KNOP1 (lysine rich nucleolar protein 1)
- LEPR (leptin receptor)
- MELK (maternal embryonic leucine zipper kinase)
- NREP (neuronal regeneration related protein)
- NRIP1 (nuclear receptor interacting protein 1)
- PDIA5 (protein disulfide isomerase family A member 5)
- PDIA6 (protein disulfide isomerase family A member 6)
- PTK2B (protein tyrosine kinase 2 beta)
- SLC19A4P (solute carrier family 19 member 4, pseudogene)
- TRPM3 (transient receptor potential cation channel subfamily M member 3)

Down-regulated or lower (15):
AAK1, CCL5, ADAM17, SPDL1, COPZ1, ADM, FERMT2, IKBKB, CYBB, ASIC2, LPAR2, APOOL, CHN2, ARID4B, ACTB

Gene set: CPC013 ASC 24H-BRD-K41925105-10.0
